BA-02-FS63_0.01uM
Homo sapiens, Harmonizome dataset NIBR DRUG-seq U2OS MoA Box Gene Expression Profiles

Dose=0.01uM, (6aR,9R)-N9,N9-diethyl-N7-methyl-N7-phenyl-6,6a,8,9-tetrahydroindolo[4,3-fg]quinoline-7,9(4H)-dicarboxamide (Novartis, 45482794)

Link: https://pubchem.ncbi.nlm.nih.gov/compound/45482794
Set type: drug perturbation
Association: gene-drug perturbation associations by differential expression of gene following drug perturbation
Measurement: gene expression by RNA-seq

Increased expression (19):
- PPDPF (pancreatic progenitor cell differentiation and proliferation factor)
- RPL31 (ribosomal protein L31)
- SERP1 (stress associated endoplasmic reticulum protein 1)
- ENAM (enamelin)
- PGP (phosphoglycolate phosphatase)
- DEPP1 (DEPP autophagy regulator 1)
- HSPB1 (heat shock protein family B (small) member 1)
- TNNT1 (troponin T1, slow skeletal type)
- GNA12 (G protein subunit alpha 12)
- VAPA (VAMP associated protein A)
- RHOG (ras homolog family member G)
- PRRX2 (paired related homeobox 2)
- COPZ1 (coat protein complex I subunit zeta 1)
- FBXW5 (F-box and WD repeat domain containing 5)
- CLPP (caseinolytic mitochondrial matrix peptidase proteolytic subunit)
- HDAC5 (histone deacetylase 5)
- RPLP1 (ribosomal protein lateral stalk subunit P1)
- ITGB1 (integrin subunit beta 1)
- CDC20 (cell division cycle 20)

Decreased expression (3):
JPT1, CHCHD3, PLS3
